Gene set: BF-89-QD24_0.1uM
Species: Homo sapiens
Database: Harmonizome dataset NIBR DRUG-seq U2OS MoA Box Gene Expression Profiles
Description: Dose=0.1uM (Novartis)
Set type: drug perturbation
Association: gene-drug perturbation associations by differential expression of gene following drug perturbation
Measurement: gene expression by RNA-seq

Increased expression (10):
FAU RPL11 TMEM258 TIMM10 RPL28 NOP53 RPLP2 LGALS1 PSMB3 POLR2L

Decreased expression (5):
POLR3E, FLCN, TNFRSF10B, LUC7L2, CDCA7
